TAL2
Homo sapiens, Harmonizome dataset CM4AI KOLF21J CRISPRi Gene Perturbation Atlas

T-cell acute lymphocytic leukemia 2. This intronless gene encodes a helix-loop-helix protein. Translocations between this gene on chromosome 9 and the T-cell receptor beta-chain locus on chromosome 7 have been associated with activation of the T-cell acute lymphocytic leukemia 2 gene and T-cell acute lymphoblastic leukemia. [provided by RefSeq, Mar 2009] (NCBI Entrez Gene Database, 6887)

Set type: gene perturbation
Association: gene-gene perturbation associations by differential expression of gene A following perturbation of gene B
Measurement: gene expression by RNA-seq

Increased expression (236):
IL12A, PDCD1, GJA3, ADIRF, COX7A1, HSPA1L, UBXN10, HAO2, GABRG1, CLDN5, EXTL1, B3GALT2, ASB9, CPHXL2, SERPINE3, PCDHGA11, HEATR9, SPAG8, CD8A, CYP2C19, MEIS2, DNAAF8, TYR, PDZRN4, APLN,
ZNF560, UCP1, ADTRP, XAF1, SIRPB1, SOX18, HES7, ADGRG4, PGAM4, GIMAP4, HBA1, SPDYE11, SPINK14, ATOH8, ATOH1, SLC22A6, GAD2, KRTAP5-7, BLOC1S3, KIF27, TMEM89, OCSTAMP, SULT1A4, ASPA, GPR21,
RXRG, FAM221B, HCST, KHDC3L, CELA1, SMCO1, CHRND, SYT15B, TTLL13, GGTA1, SPATS1, CES4A, PTH1R, FKBP6, TRPC7, RCVRN, H1-4, MYOCOS, GASK1B, NOTCH2NLB, LOC124903233, ZNF593OS, H4C12, GSTT4, CFAP206,
DEFB131B, DUSP29, TAF9B, C20orf202, IMPG2, KLHL35, XPNPEP2, SIX3, TSHB, CSRP3, SLC6A4, SLC6A2, CARD16, SPMIP10, CATSPER3, TFEC, HTR3C, TUBA4B, LTK, ABCB11, TIMD4, PGLYRP2, GSC, ZAN, SLC5A9,
HRG, EDN3, CPA5, CPA4, DRD4, IHH, GH2, P2RX3, PATE2, OR14A16, APOL6, P2RX1, KLK11, PIK3R6, BSPH1, FCN3, SMYD1, CSTA, CLIC5, C11orf96, PCDHGB5, AQP6, VAX2, ARR3, MBOAT4,
TAS2R50, CAMK2A, SLC6A17, NIPAL4, CPO, NT5DC4, AGAP2, ANKRD2, NKPD1, RGSL1, TUBAL3, NKX6-2, CXorf58, BTG4, PDK4, NPC1L1, ITGAM, ITGA8, WNK4, MMRN1, IFITM10, CLEC1A, TMPRSS12, SOSTDC1, FCAR,
PADI1, NTN5, CCDC166, PPP1R3A, DCT, ADAM29, RPL23, AP1M2, KCTD16, ADAP2, SPACDR, NSUN3, NDUFB9, MICU1, SSH2, CFAP161, SHROOM1, AKR1E2, ANO8, PRRT3, CDS2, RAB3GAP1, XPO1, VWA1, SPG21,
TMEM39A, RSL24D1, COQ6, TMSB15C, HPRT1, POPDC3, CCDC9, DPM1, SPTSSA, KCTD1, ZHX2, PMFBP1, C5orf15, MPZL2, SLC52A1, ALOX5, CSK, AIG1, FUT9, PNN, CA12, CD81, RPLP2, KIDINS220, MMS19,
POLA1, GYPC, RPL39, CYTH1, AKT3, IGF1R, SLC16A12, EHMT2, PEX6, ADAMTS14, SRI, NLRP12, C5orf24, PRKAG1, IQSEC3, DAG1, SIGIRR, JAG1, LMO4, CCS, FLOT1, TAOK3, SGTB, ARSJ, TCF7L1,
VWDE, GNPNAT1, TSPO, TBL2, CFAP91, GORAB, H2BC4, PAH, LHFPL5, RPS8, PROX1

Decreased expression (107):
- CHEK2 (checkpoint kinase 2)
- TDG (thymine DNA glycosylase)
- MROH8 (maestro heat like repeat family member 8)
- FLT4 (fms related receptor tyrosine kinase 4)
- SERPINI2 (serpin family I member 2)
- SEC16A (SEC16 homolog A, endoplasmic reticulum export factor)
- ANO7 (anoctamin 7)
- IRF3 (interferon regulatory factor 3)
- ESR1 (estrogen receptor 1)
- HSPB6 (heat shock protein family B (small) member 6)
- SLX1A (structure-specific endonuclease subunit SLX1A)
- TICAM1 (TIR domain containing adaptor molecule 1)
- CBFA2T3 (CBFA2/RUNX1 partner transcriptional co-repressor 3)
- PLEK2 (pleckstrin 2)
- POTEI (POTE ankyrin domain family member I)
- PLGLB1 (plasminogen like B1)
- LURAP1L (leucine rich adaptor protein 1 like)
- SIM2 (SIM bHLH transcription factor 2)
- PCDHA1 (protocadherin alpha 1)
- WDR87 (WD repeat domain 87)
- AKAP14 (A-kinase anchoring protein 14)
- SYCP3 (synaptonemal complex protein 3)
- GNRHR (gonadotropin releasing hormone receptor)
- B3GNT9 (UDP-GlcNAc:betaGal beta-1,3-N-acetylglucosaminyltransferase 9)
- PRDM12 (PR/SET domain 12)
- PRDM16 (PR/SET domain 16)
- ETV2 (ETS variant transcription factor 2)
- PNLIPRP2 (pancreatic lipase related protein 2 (gene/pseudogene))
- OPRM1 (opioid receptor mu 1)
- CLCF1 (cardiotrophin like cytokine factor 1)
- CD52 (CD52 molecule)
- CD53 (CD53 molecule)
- PNMA6F (PNMA family member 6F)
- PEBP4 (phosphatidylethanolamine binding protein 4)
- PDCD1LG2 (programmed cell death 1 ligand 2)
- GTF2A1L (general transcription factor IIA subunit 1 like)
- CCNI2 (cyclin I family member 2)
- GNA15 (G protein subunit alpha 15)
- CXCR5 (C-X-C motif chemokine receptor 5)
- ALDH3B1 (aldehyde dehydrogenase 3 family member B1)
- YJU2B (YJU2 splicing factor homolog B)
- FAM163B (family with sequence similarity 163 member B)
- GARIN2 (golgi associated RAB2 interactor family member 2)
- SERPINF2 (serpin family F member 2)
- KLHDC2 (kelch domain containing 2)
- NLGN3 (neuroligin 3)
- CRYZ (crystallin zeta)
- VEGFA (vascular endothelial growth factor A)
- ANKRD13B (ankyrin repeat domain 13B)
- MIEF2 (mitochondrial elongation factor 2)
- WDR91 (WD repeat domain 91)
- ST6GAL2 (ST6 beta-galactoside alpha-2,6-sialyltransferase 2)
- SUB1 (SUB1 regulator of transcription)
- BRME1 (break repair meiotic recombinase recruitment factor 1)
- ELMOD1 (ELMO domain containing 1)
- NAA30 (N-alpha-acetyltransferase 30, NatC catalytic subunit)
- ZFP64 (ZFP64 zinc finger protein)
- MEOX2 (mesenchyme homeobox 2)
- TET1 (tet methylcytosine dioxygenase 1)
- C3 (complement C3)
- NR1H3 (nuclear receptor subfamily 1 group H member 3)
- GEMIN4 (gem nuclear organelle associated protein 4)
- MAP3K11 (mitogen-activated protein kinase kinase kinase 11)
- ZNF778 (zinc finger protein 778)
- MUL1 (mitochondrial E3 ubiquitin protein ligase 1)
- CDHR1 (cadherin related family member 1)
- CCDC74B (coiled-coil domain containing 74B)
- CLIP3 (CAP-Gly domain containing linker protein 3)
- ZFP36 (ZFP36 zinc finger CCCH-type)
- TIMM22 (translocase of inner mitochondrial membrane 22)
- TAGLN2 (transgelin 2)
- AMY2B (amylase alpha 2B)
- ZNF71 (zinc finger protein 71)
- RNF182 (ring finger protein 182)
- ZSWIM3 (zinc finger SWIM-type containing 3)
- SCAF4 (SR-related CTD associated factor 4)
- MORC3 (MORC family CW-type zinc finger 3)
- SH3GLB1 (SH3 domain containing GRB2 like, endophilin B1)
- JAKMIP3 (Janus kinase and microtubule interacting protein 3)
- ADAM28 (ADAM metallopeptidase domain 28)
- UAP1L1 (UDP-N-acetylglucosamine pyrophosphorylase 1 like 1)
- PRPF19 (pre-mRNA processing factor 19)
- FUT1 (fucosyltransferase 1 (H blood group))
- AGPAT1 (1-acylglycerol-3-phosphate O-acyltransferase 1)
- NUP205 (nucleoporin 205)
- NCBP1 (nuclear cap binding protein subunit 1)
- NRN1L (neuritin 1 like)
- PPFIA3 (PPFI scaffold protein A3)
- VEZT (vezatin, adherens junctions transmembrane protein)
- SETD9 (SET domain containing 9)
- PPIL6 (peptidylprolyl isomerase like 6)
- NCR3LG1 (natural killer cell cytotoxicity receptor 3 ligand 1)
- DGAT2 (diacylglycerol O-acyltransferase 2)
- MVD (mevalonate diphosphate decarboxylase)
- TBXAS1 (thromboxane A synthase 1)
- ZFP90 (ZFP90 zinc finger protein)
- PTGR3 (prostaglandin reductase 3)
- RBIS (ribosomal biogenesis factor)
- NSRP1 (nuclear speckle splicing regulatory protein 1)
- CFAP144 (cilia and flagella associated protein 144)
- GMPR2 (guanosine monophosphate reductase 2)
- MBTD1 (mbt domain containing 1)
- CCR5AS (CCR5 antisense RNA)
- SFRP1 (secreted frizzled related protein 1)
- KIF1B (kinesin family member 1B)
- C1orf50 (chromosome 1 open reading frame 50)
- PHAF1 (phagophore assembly factor 1)
